# PRMT3

Organism: Homo sapiens
Source: Harmonizome dataset CM4AI KOLF21J CRISPRi Gene Perturbation Atlas
Set type: gene perturbation
Association: gene-gene perturbation associations by differential expression of gene A following perturbation of gene B
Measurement: gene expression by RNA-seq

protein arginine methyltransferase 3. This gene belongs to the protein arginine methyltransferase (PRMT) family. The encoded enzyme catalyzes the methylation of guanidino nitrogens of arginyl residues of proteins. The enzyme acts on 40S ribosomal protein S2 (rpS2), which is its major in-vivo substrate, and is involved in the proper maturation of the 80S ribosome. Alternative splicing results in multiple transcript variants. [provided by RefSeq, Aug 2013] (NCBI Entrez Gene Database, 10196)

Increased expression (230):
LSP1, P2RY6, TMPRSS11F, PLEKHG7, DNAJC5G, SLC6A2, ADGRE3, PRODH2, PKP1, HES7, PTTG2, CAPN14, SLC35D3, TLR7, TMEM233, ANXA13, GOLGA6L4, TEX101, CLDN5, VIT, IFIT2, NKX2-6, HES5, CASP4, BLK,
LYNX1, SP7, TNFAIP3, FAM221B, TRAT1, SFTPB, RPL3L, CD68, ACOT12, LIM2, SLC23A3, MYCT1, C8orf48, SLC25A45, CXorf65, HBA1, MBD3L3, RSPO1, GRIA2, SFXN3, CD274, CAPS, RASAL3, LRTM3, ODAPH,
CPHXL2, H3-5, STING1, PHF24, ZNF726, ST6GALNAC1, CCER1, GPR35, NFILZ, SPEM2, DNAAF6, COXFA4L3, CIMIP2A, CIMAP1C, LOC124906010, CFAP97D2, MDFIC2, GREP1, H4C12, CFAP90, ZG16, CXCL13, ASB11, SMCP, SOAT2,
ACE2, FRK, FMR1NB, SAMD11, PTH, GJD2, PRR4, HNF1B, SDR16C5, HTR3C, STX11, PLCZ1, ASH2L, ANO8, TMPRSS4, MYEOV, ZNF441, KHDC1L, ZNF705A, ARMS2, MYO16, OR52L1, PTGDR, JSRP1, TBC1D10C,
ACKR2, ACKR3, WFDC6, ADGRF1, WFDC9, POTEF, PAGE4, IRGM, CHRM4, CHRM1, CYP2C19, WFDC10A, RANBP3L, MAPK11, F11, RGSL1, CCDC154, PALMD, RPA4, CSTA, CST7, DYTN, SPAG11B, KRT15, CXCR6,
ANKRD63, ZMYND10, HSPB9, DHRS7C, ACSM5, ACSM4, GPR119, DMRT2, SYTL4, ALDH8A1, ACSBG2, OR6J1, GAD2, IL18R1, RTP4, NR5A1, OTOP3, SLC38A3, NKX6-1, ACSS1, STRC, MZB1, PHOX2A, TSHZ1, RNASE6,
MYO1G, IL11, P2RX1, TMEM156, LRRK2, TEX35, ITGB7, TGM5, SLC17A8, TF, GPRASP1, ICAM4, PPID, TH, GALNT5, PADI1, CAMK1G, GGTA1, HADH, ATAD2B, BEST1, ZDHHC24, SFXN2, KCTD21, TRA2A,
DET1, INTS3, DCAKD, TUFM, EPB41L1, ATXN2L, LMBR1L, QRFPR, C1orf21, NCBP2AS2, ZNF470, UHRF2, MYL10, LKAAEAR1, ARID2, DENND5A, EFNA3, CHIC1, NAT10, SKIC8, ATXN10, MRPL55, TUG1, TOR1B, HSH2D,
AMER1, ADAT2, XPNPEP1, KRABD3, PACSIN2, UNKL, SMOC1, KCNIP3, PPEF1, GABRA1, POU2F1, GRK7, SLC47A2, PSME1, SPCS3, MLXIP, TYW2, CCT2, HCN2, H2BC15, CPSF6, SRP9, KLHDC9, ZGPAT, RCAN1,
RREB1, PPL, ZBTB47, RPP21, FAM110D

Decreased expression (102):
- ZNF841 (zinc finger protein 841)
- SPOCD1 (SPOC domain containing 1)
- IL2RB (interleukin 2 receptor subunit beta)
- C11orf52 (chromosome 11 open reading frame 52)
- SLC39A14 (solute carrier family 39 member 14)
- CAMK2G (calcium/calmodulin dependent protein kinase II gamma)
- SLC25A37 (solute carrier family 25 member 37)
- CASQ1 (calsequestrin 1)
- CCDC175 (coiled-coil domain containing 175)
- CFAP54 (cilia and flagella associated protein 54)
- AOC3 (amine oxidase copper containing 3)
- METTL3 (methyltransferase 3, N6-adenosine-methyltransferase complex catalytic subunit)
- ARHGEF15 (Rho guanine nucleotide exchange factor 15)
- FRMPD1 (FERM and PDZ domain containing 1)
- CYP3A43 (cytochrome P450 family 3 subfamily A member 43)
- IL12A (interleukin 12A)
- BRICD5 (BRICHOS domain containing 5)
- TMEM86A (transmembrane protein 86A)
- COL15A1 (collagen type XV alpha 1 chain)
- CRH (corticotropin releasing hormone)
- SKIC2 (SKI2 subunit of superkiller complex)
- SAPCD1 (suppressor APC domain containing 1)
- STX1A (syntaxin 1A)
- ARMC12 (armadillo repeat containing 12)
- OAS3 (2'-5'-oligoadenylate synthetase 3)
- SCARA5 (scavenger receptor class A member 5)
- TCP11L2 (t-complex 11 like 2)
- SIX3 (SIX homeobox 3)
- LRRTM2 (leucine rich repeat transmembrane neuronal 2)
- CD300A (CD300a molecule)
- LOC124904542 (uncharacterized LOC124904542)
- CLIC5 (CLIC family member 5)
- TSPAN19 (tetraspanin 19)
- CCDC183 (coiled-coil domain containing 183)
- MUC16 (mucin 16, cell surface associated)
- CLEC4G (C-type lectin domain family 4 member G)
- TBX1 (T-box transcription factor 1)
- SEL1L2 (SEL1L2 adaptor subunit of SYVN1 ubiquitin ligase)
- C2CD4B (C2 calcium dependent domain containing 4B)
- DMRT1 (doublesex and mab-3 related transcription factor 1)
- GPR68 (G protein-coupled receptor 68)
- OPRK1 (opioid receptor kappa 1)
- CORO2A (coronin 2A)
- CAVIN4 (caveolae associated protein 4)
- NELL1 (neural EGFL like 1)
- PRPF3 (pre-mRNA processing factor 3)
- NOX4 (NADPH oxidase 4)
- NCK1 (NCK adaptor protein 1)
- ARHGAP26 (Rho GTPase activating protein 26)
- ENAH (ENAH actin regulator)
- GNAI1 (G protein subunit alpha i1)
- LTC4S (leukotriene C4 synthase)
- ANKRD36B (ankyrin repeat domain 36B)
- PREP (prolyl endopeptidase)
- LARGE1 (LARGE xylosyl- and glucuronyltransferase 1)
- PDE6G (phosphodiesterase 6G)
- MYBPC1 (myosin binding protein C1)
- ZNF528 (zinc finger protein 528)
- NIPAL1 (NIPA like domain containing 1)
- FMNL1 (formin like 1)
- TDG (thymine DNA glycosylase)
- HLA-F (major histocompatibility complex, class I, F)
- NTN4 (netrin 4)
- GLB1L2 (galactosidase beta 1 like 2)
- PHETA1 (PH domain containing endocytic trafficking adaptor 1)
- SYNDIG1L (synapse differentiation inducing 1 like)
- TJP1 (tight junction protein 1)
- ACTR3 (actin related protein 3)
- PITPNM3 (PITPNM family member 3)
- ANKUB1 (ankyrin repeat and ubiquitin domain containing 1)
- TRAF6 (TNF receptor associated factor 6)
- DRC9 (dynein regulatory complex subunit 9)
- CTIF (cap binding complex dependent translation initiation factor)
- MAP1B (microtubule associated protein 1B)
- SLC75A1 (solute carrier family 75 member 1)
- WDR41 (WD repeat domain 41)
- LRRC37A3 (leucine rich repeat containing 37 member A3)
- PRMT3 (protein arginine methyltransferase 3)
- UCHL5 (ubiquitin C-terminal hydrolase L5)
- MLXIPL (MLX interacting protein like)
- ADNP2 (ADNP homeobox 2)
- ZFP91 (ZFP91 zinc finger protein, atypical E3 ubiquitin ligase)
- CRB2 (crumbs cell polarity complex component 2)
- IFNGR2 (interferon gamma receptor 2)
- RNF112 (ring finger protein 112)
- GJC1 (gap junction protein gamma 1)
- CYP2J2 (cytochrome P450 family 2 subfamily J member 2)
- ATP1B1 (ATPase Na+/K+ transporting subunit beta 1)
- RANBP17 (RAN binding protein 17)
- HSPA1A (heat shock protein family A (Hsp70) member 1A)
- HIKESHI (heat shock protein nuclear import factor hikeshi)
- BRD10 (bromodomain containing 10)
- MKS1 (MKS transition zone complex subunit 1)
- FGF13 (fibroblast growth factor 13)
- ST6GAL2 (ST6 beta-galactoside alpha-2,6-sialyltransferase 2)
- NHSL1 (NHS like 1)
- BPGM (bisphosphoglycerate mutase)
- PIP4K2B (phosphatidylinositol-5-phosphate 4-kinase type 2 beta)
- SPOCK3 (SPARC (osteonectin), cwcv and kazal like domains proteoglycan 3)
- N4BP1 (NEDD4 binding protein 1)
- KCNT2 (potassium sodium-activated channel subfamily T member 2)
- BACH2 (BACH transcriptional regulator 2)
